Organism: Mus musculus
Source: Enrichr library Drug Perturbations from GEO 2014
Set type: genes differentially expressed after treatment with a drug or compound
Resource: http://www.ncbi.nlm.nih.gov/geo/

Up-regulated or higher (375):
Nppc, Washc4, Bcas2, Steap3, Aqp3, Pecam1, Ppp2r5e, Gfra1, Cabp4, Sesn1, Hbegf, Nectin2, Zfyve28, Msi1, Nt5e, Sgpl1, Has2, Tcerg1l, 4933431C10Rik, Pigk, Pptc7, Nwd2, Tmem181b-ps, Shh, Alpk3,
Camk2n1, Cotl1, Ccl25, Zmym3, Krt20, Hnrnph1, Slc43a1, Brsk1, Nags, Thrsp, Taok3, LOC100503966, Irak2, Myrf, Cacng6, Pou2f2, Prtg, Tle6, Baz1b, Slc25a5, Rab10os, 8030494B02RIK, Rnf144b, Pdgfrb, Usp24,
Hoxa5, Hhat, Rec8, Ak7, Hoxa2, Fars2, Rapgef5, Timp2, Twf2, Stambpl1, Cd37, Zbtb7c, Stra8, Cidea, Dkk4, Cphx1, Chrna5, Oaf, Cemip, Clgn, Srsf12, Lpar3, Smad6, Zfp503, S1pr2,
Spred2, Gabarapl2, Hoxa1, Zdhhc18, Dchs1, Rbp1, Jmy, Foxa1, Htr1d, Eras, Greb1l, Spns3, BE955157, Rc3h2, Pmepa1, Ak5, Kit, AU022320, Rapgef3, Prss50, Calml4, Rps21, Myrip, 4931406H21Rik, Anpep,
Btn1a1, Slc28a3, Rarb, Fut4, Mmd, Tfr2, Rhd, Efhd1, Rad21, Hoxb8, Elavl3, Trib2, H2-T13, Tal2, Zfhx3, Sult4a1, Acp5, Klhdc8a, Pgbd5, Letmd1, AI987944, Prkca, Pacsin1, Pgpep1, Hpcal1,
Cfl2, Ccdc120, Sox3, Rep15, Dock6, Afap1l1, Coro2a, Rb1cc1, Whamm, Adgra2, Dlgap3, Zfp133-ps, Camk2a, Peg12, Ticrr, Radil, Pbx2, Hoxa4, Aurkc, Cxcr4, Camk1, Tmtc1, Akap9, Gjb1, Arap3,
Slc16a2, Gmfb, Nrip1, Erf, Nol4l, Kif13b, 2410003I16Rik, Slc17a7, Acsl4, Bhlhe40, Bcl2l11, Iqgap3, Rxrg, Nr6a1, Ap5z1, Fstl3, Gapvd1, Ackr3, Ehd2, Kif13a, Muc1, Sel1l3, Cpne5, Pm20d1, Snai1,
Dnm2, Meis2, Ggnbp1, Gca, Vsir, Accsl, Eif4g1, Crlf1, Fbp1, Dusp5, Siah1b, Dcaf12l1, Sntb2, B230219D22Rik, Actn2, Evi5, Rab39a, Wt1, Chpt1, Cntfr, Ankrd44, Mcl1, Atp2a2, Itpr3, Hoxb2,
Rps6ka4, Tmem229b, Cstdc1, Zzz3, 1700031F05Rik, Rif1, Nrsn2, Hspbap1, Acbd7, Atp2b1, Nrp1, Nacc2, Tamalin, Gm4793, Abhd3, Tmem191, Meltf, Cfap161, Hoxb3, Fgfr4, Rasl11a, Prdx4, Cox7a1, Wnk1, Cdc25b,
Col9a2, Nfasc, Ccdc92b, Slc6a1, Trp53inp2, Gch1, Zfp64, Irf5, Lin7b, Slc15a1, Enpp4, AW050081, Megf11, H2-Q2, Tfap2c, Dhrs3, Mmp9, Col13a1, Arfgef3, Eif3a, Crygc, Ier5l, Ltbp3, Trim56, Atg10,
Aif1l, Wnt2, Hpca, Gpr137b, BF456117, H2-Q7, Eif3c, Pcnx2, Gm15050, Nexn, Islr2, Dsc2, Fam81a, Clps, Lasp1, Csn3, Inhbb, D930003E18Rik, Kcnh1, Dpf3, Ptgr3, BE980601, Ttll13, Ajap1, Ino80dos,
Tmeff1, Ino80d, Pim1, Atp11b, Sost, Zfp703, Ppp1r18, Rgl3, Rasl10b, Spsb1, Pitpnc1, Hspa12a, Antxr2, Dusp9, Proser2, Abl1, Sox13, Prrt3, Rbm24, Plekha5, Glrx3, BB323930, Porcn, Cyp26a1, Itga3,
Gys1, Crxos, Daam1, Lag3, Otop2, Odad4, Hoxa3, Ncmap, Stac2, Smpd4, Ccdc102a, Zfpm1, Hoxb4, Msi2, Rufy3, BB156724, BB336256, B3galnt2, Tshz1, Gcm1, Foxp1, Por, Robo4, Hoxb1, Stxbp1,
Resf1, Cltrn, Rara, Pmp22, Dleu7, Myl7, Hoxb13, Notch4, BI134152, Chd7, Rhbdl3, Micall2, Xylb, Adgre5, Myo1f, BI988638, Barx2, Paics, 1700028I16Rik, Stra6, Prss46, Nipbl, S1pr3, Rhobtb1, Mkrn1,
Homer2, Mobp, Tnfrsf13c, Abcg4, Sipa1, Braf, Scn2b, S1pr5, Tgm2, Dnai2, Mpzl1, Esco1, Smyd4, Spock2, Peli1, Bcl3, G0s2, Hivep3, H2-Q6, Adissp, Tmem38b, Chd2, 2610528J11Rik, Nphs1, Ksr1

Down-regulated or lower (273):
1110006E14RIK, 1420342_AT, 1443312_AT, 1700097N02Rik, 2610028L16Rik, 4833406M21Rik, 4930519F16Rik, 4931428A05Rik, 5730492I20RIK, 6720475J19Rik, A030001D16Rik, A130064L14RIK, A330033J07Rik, A930012O16Rik, Abca1, Adamts3, Adgrl2, Ahnak, Ahr, AI503931, AI661876, AI746579, AI844685, Aire, Akr1cl,
Aldh1a2, Alox15, Ankrd34b, Ankrd6, Aoah, Aqp11, Armh4, Ascl2, Atp10a, AU043080, AV228877, AV350923, AV377040, AW546661, AW551984, BB047746, BB075868, BB094049, BB127991, BB129764, BB161337, BB211117, BB283834, BB367687, BB432934,
BB481004, BB525237, BB540658, BB546013, BB667934, BC022961, Bcl11a, BE634580, BG074134, BG075224, BG075632, BG081914, BM122422, BM196755, BM199952, BM201500, BM214036, BM240022, BM293522, BM940173, BQ176837, Brdt, Btla, C9, Cabs1,
Cdc42ep5, Cdh10, Cdh2, Cdh9, Cdhr1, Cdx4, Chrna7, Clec2h, Clnk, Cr1l, Ctnnd2, Cwf19l2, Cysltr1, D7Ertd143e, Dab1, Dapp1, Des, Diras2, Dnmt3b, Dppa3, Dtnb, Ebf4, Ecscr, Efnb2, Eif4e3,
Exoc6, Eya1, Fgf13, Fgfbp1, Firre, Fndc3c1, Frmd5, Fst, Fut9, Fzd3, Gabpb2, Gabrb3, Ghr, Gjb5, Gle1, Glis3, Gm16233, Gm7536, Gm8267, Gmcl1, Gna14, Gng2, Gpm6a, Gpr160, H3f3a,
Hck, Hdac9, Hltf, Hps3, Id4, Ifna12, Igfbp3, Igsf9, Il18rap, Inava, Insm1, Insyn2b, Irak3, Irs4, Irx5, Kcnj3, Kctd12, Kdm5c, Kif21a, Klf15, Klf5, Klhl8, Kras, Lamc2, Leng9,
Lpar4, Lpl, Lrig3, Lrrc4, Lrrfip1, Lrrk2, Lrrtm3, Lurap1l, Malat1, Man1a2, Marveld3, Meg3, Mex3b, Mfap3l, Mfsd6, Mgst1, Mir100hg, Mirg, Mitf, Mn1, Ms4a10, Ms4a4d, Mtcl3, Mycn, Myl1,
Myo5a, Nasp, Ncam1, Neat1, Nefl, Neurog3, Nfat5, Nipal2, Nkx2-2, Nkx2-4, Myc, Nr3c1, Nr5a1, Mia, Otx2, Pak3, Panct1, Panct2, Paqr6, Pcdh19, Pcdhgc4, Pde3b, Pdgfc, Pdzph1, Peli2,
Penk, Phf21a, Pim2, Pkia, Plcb4, Plxna2, Pou4f2, Ppm1n, Prickle1, Prnd, Ptger4, Ptgs2, Ptk2b, R3hdm1, Rabgap1l, Rasgrf1, Rasgrp3, Rassf1, Rgmb, Rian, Rims1, Rnf112, Rnf17, Rnf182, Rpap1,
Rragd, Runx1t1, S100a4, Sall1, Samd4, Scn3a, Serpini1, Sfrp1, Sfrp4, Slc20a1, Slc27a2, Slc30a10, Slc35f1, Slc6a15, Slc7a11, Sned1, Sox11, Sri, Srsf11, St6gal2, St8sia4, Stat3, Stk3, Sulf1, Syt13,
Syt4, Tbl1xr1, Tex15, Tgfb2, Tle4, Tma16, Tnfaip6, Tnfsf11, Tox, Trim2, Trim47, Tspan5, Ttn, Tubb3, Uggt2, Vim, Zc3h15, Zdhhc15, Zfp467, Zfp521, Zfp711, Zmat4, Zmynd8

Set: tretinoin mus musculus gpl1261 gds4294 chdir
Study: GDS4294
